LJP008 HA1E 24H-belinostat-0.04
Homo sapiens, Enrichr library LINCS L1000 Chem Pert

Set type: genes differentially expressed after treatment with a drug or compound
Resource: https://clue.io/

Up-regulated or higher (66):
- ADAM28 (ADAM metallopeptidase domain 28)
- ADH1B (alcohol dehydrogenase 1B (class I), beta polypeptide)
- AHNAK2 (AHNAK nucleoprotein 2)
- AKAP12 (A-kinase anchoring protein 12)
- ALDH1A1 (aldehyde dehydrogenase 1 family member A1)
- ANO10 (anoctamin 10)
- ANXA1 (annexin A1)
- ARHGAP29 (Rho GTPase activating protein 29)
- BTG2 (BTG anti-proliferation factor 2)
- C3 (complement C3)
- CAV2 (caveolin 2)
- CD163 (CD163 molecule)
- CD24 (CD24 molecule)
- CDKN1C (cyclin dependent kinase inhibitor 1C)
- CHN1 (chimerin 1)
- CHST15 (carbohydrate sulfotransferase 15)
- CLEC2B (C-type lectin domain family 2 member B)
- COL13A1 (collagen type XIII alpha 1 chain)
- CTSC (cathepsin C)
- DHRS7 (dehydrogenase/reductase 7)
- DNAJB6 (DnaJ heat shock protein family (Hsp40) member B6)
- DOCK4 (dedicator of cytokinesis 4)
- EMP1 (epithelial membrane protein 1)
- FABP4 (fatty acid binding protein 4)
- FADS1 (fatty acid desaturase 1)
- FLRT2 (fibronectin leucine rich transmembrane protein 2)
- GABARAPL1 (GABA type A receptor associated protein like 1)
- GALNT6 (polypeptide N-acetylgalactosaminyltransferase 6)
- GNG11 (G protein subunit gamma 11)
- GPRC5B (G protein-coupled receptor class C group 5 member B)
- GPX3 (glutathione peroxidase 3)
- H1-2 (H1.2 linker histone, cluster member)
- H2BC8 (H2B clustered histone 8)
- HEBP1 (heme binding protein 1)
- HOXA5 (homeobox A5)
- IER2 (immediate early response 2)
- IFT57 (intraflagellar transport 57)
- IGFBP3 (insulin like growth factor binding protein 3)
- IGHM (immunoglobulin heavy constant mu)
- KIT (KIT proto-oncogene, receptor tyrosine kinase)
- KRT23 (keratin 23)
- LPAR1 (lysophosphatidic acid receptor 1)
- LRRC17 (leucine rich repeat containing 17)
- MCTP1 (multiple C2 and transmembrane domain containing 1)
- MECOM (MDS1 and EVI1 complex locus)
- NELL2 (neural EGFL like 2)
- NR2F2 (nuclear receptor subfamily 2 group F member 2)
- OAT (ornithine aminotransferase)
- PEG10 (paternally expressed 10)
- PIGB (phosphatidylinositol glycan anchor biosynthesis class B)
- PRAF2 (PRA1 domain family member 2)
- PTGS1 (prostaglandin-endoperoxide synthase 1)
- RBP1 (retinol binding protein 1)
- RNASE1 (ribonuclease A family member 1, pancreatic)
- RNF167 (ring finger protein 167)
- S100A7 (S100 calcium binding protein A7)
- SGCE (sarcoglycan epsilon)
- SOX11 (SRY-box transcription factor 11)
- SQLE (squalene epoxidase)
- ST6GAL1 (ST6 beta-galactoside alpha-2,6-sialyltransferase 1)
- TACSTD2 (tumor associated calcium signal transducer 2)
- TGFBR2 (transforming growth factor beta receptor 2)
- TMEM41B (transmembrane protein 41B)
- VAT1 (vesicle amine transport 1)
- VNN1 (vanin 1)
- VWF (von Willebrand factor)

Down-regulated or lower (42):
RGS4, SERPINA1, RNF128, CXCL8, NFKBIA, OAS2, CBR3, ALDH5A1, ASNS, TENT4A, SEL1L3, SUB1, HAPLN1, MTHFD2, IFI44L, BEX1, VEGFA, GOLGA8A, PAN2, IPO13, SLC5A3, CCL2, SLC7A5, VCAM1, AK4,
SDC4, ICAM1, FKBP11, HERC6, CXCL11, TARP, STAT1, BMP2, FGFR3, G3BP1, IL17RB, LGALS3BP, GALNT12, RCN1, ASS1, ADI1, SPOCK1
